Organism: Homo sapiens
Source: Harmonizome dataset Tahoe Therapeutics Tahoe 100M Perturbation Atlas
Set type: drug perturbation
Association: gene-drug perturbation associations by differential expression of gene following drug perturbation
Measurement: gene expression by RNA-seq

Increased expression (100):
HNRNPA2B1, VCL, CD44, ALCAM, HSP90AA1, ADAM19, AHNAK, MT2A, SIPA1L1, IMMP2L, HMGA2, PDE4D, FLNA, RIGI, PCDH11X, SMAD3, BCAR3, TOP2A, NLGN1, RPS2, ASPH, SDCCAG8, SAMD4A, LPP, EXOC4,
SMC4, RIMS2, DDX5, NT5E, NEDD4L, PRKDC, DCBLD2, STAT1, ETV6, SFPQ, ASPM, CENPF, OR51B5, FOXP1, MICAL2, ARID1B, YWHAZ, CENPE, ANO6, RABGAP1L, HS3ST3A1, INTS6, FMN1, TRIO, GLIS3,
DYNC1H1, SHB, RPL7, DOCK4, ATXN1, TFPI, IFI6, ANKRD36C, PARP4, VPS13B, DPYD, NME7, PALM2AKAP2, SORCS2, NSD2, PTPRK, LAMC1, FRMD6, MPRIP, RRM2, TAS2R14, IL1RAPL1, ITGA3, KPNA4, HNRNPH1,
TRAPPC9, ARL6IP1, RALY, TRIM44, HSPA8, AOPEP, AHNAK2, NETO1, CLTC, AP2B1, CRIM1, SLC12A2, ASAP1, PHC2, NLK, PARVA, SAMD3, ANKRD36, SATB2, LOXL2, DISC1, SACS, BCAS3, MBNL1, SYNGAP1

Decreased expression (100):
- VIM (vimentin)
- TMSB10 (thymosin beta 10)
- RPS6 (ribosomal protein S6)
- AKAP12 (A-kinase anchoring protein 12)
- DTNA (dystrobrevin alpha)
- GAPDH (glyceraldehyde-3-phosphate dehydrogenase)
- PABPC1 (poly(A) binding protein cytoplasmic 1)
- MMP12 (matrix metallopeptidase 12)
- LSAMP (limbic system associated membrane protein)
- RPL23 (ribosomal protein L23)
- RPL35A (ribosomal protein L35a)
- SLC8A1 (solute carrier family 8 member A1)
- RPS19 (ribosomal protein S19)
- EGR1 (early growth response 1)
- PHACTR1 (phosphatase and actin regulator 1)
- EFNA5 (ephrin A5)
- P4HA1 (prolyl 4-hydroxylase subunit alpha 1)
- RBMS3 (RNA binding motif single stranded interacting protein 3)
- ADAMTS6 (ADAM metallopeptidase with thrombospondin type 1 motif 6)
- CALM1 (calmodulin 1)
- ELL2 (elongation factor for RNA polymerase II 2)
- UGCG (UDP-glucose ceramide glucosyltransferase)
- PKM (pyruvate kinase M1/2)
- MAP3K20 (mitogen-activated protein kinase kinase kinase 20)
- NDRG1 (N-myc downstream regulated 1)
- HSP90B1 (heat shock protein 90 beta family member 1)
- GPC6 (glypican 6)
- ERO1A (endoplasmic reticulum oxidoreductase 1 alpha)
- EEF2 (eukaryotic translation elongation factor 2)
- SIPA1L3 (signal induced proliferation associated 1 like 3)
- PRKG1 (protein kinase cGMP-dependent 1)
- CDH13 (cadherin 13)
- CXCL8 (C-X-C motif chemokine ligand 8)
- JMJD1C (jumonji domain containing 1C)
- ERRFI1 (ERBB receptor feedback inhibitor 1)
- HAS2 (hyaluronan synthase 2)
- ADAM9 (ADAM metallopeptidase domain 9)
- ACTG1 (actin gamma 1)
- RPL34 (ribosomal protein L34)
- LIMS1 (LIM zinc finger domain containing 1)
- P4HB (prolyl 4-hydroxylase subunit beta)
- NUP58 (nucleoporin 58)
- PBX3 (PBX homeobox 3)
- RPS14 (ribosomal protein S14)
- PLEKHA5 (pleckstrin homology domain containing A5)
- CSTB (cystatin B)
- RPLP1 (ribosomal protein lateral stalk subunit P1)
- ENKUR (enkurin, TRPC channel interacting protein)
- PICALM (phosphatidylinositol binding clathrin assembly protein)
- PTMA (prothymosin alpha)
- RPL21 (ribosomal protein L21)
- RBPJ (recombination signal binding protein for immunoglobulin kappa J region)
- RPS25 (ribosomal protein S25)
- JUN (Jun proto-oncogene, AP-1 transcription factor subunit)
- MSN (moesin)
- RPL19 (ribosomal protein L19)
- GNAS (GNAS complex locus)
- SLC2A3 (solute carrier family 2 member 3)
- KDM2A (lysine demethylase 2A)
- ENO2 (enolase 2)
- BTG1 (BTG anti-proliferation factor 1)
- WDR45B (WD repeat domain 45B)
- GOLGA4 (golgin A4)
- RPL31 (ribosomal protein L31)
- ANK3 (ankyrin 3)
- PDIA3 (protein disulfide isomerase family A member 3)
- CD109 (CD109 molecule)
- RPL8 (ribosomal protein L8)
- MARCKS (myristoylated alanine rich protein kinase C substrate)
- PTPRD (protein tyrosine phosphatase receptor type D)
- POTEF (POTE ankyrin domain family member F)
- LMAN1 (lectin, mannose binding 1)
- PTK2 (protein tyrosine kinase 2)
- LIMA1 (LIM domain and actin binding 1)
- SBF2 (SET binding factor 2)
- ABL2 (ABL proto-oncogene 2, non-receptor tyrosine kinase)
- TAOK1 (TAO kinase 1)
- MAPKAP1 (MAPK associated protein 1)
- TXNIP (thioredoxin interacting protein)
- MCL1 (MCL1 apoptosis regulator, BCL2 family member)
- RPL11 (ribosomal protein L11)
- ARPC2 (actin related protein 2/3 complex subunit 2)
- ZNF292 (zinc finger protein 292)
- HILPDA (hypoxia inducible lipid droplet associated)
- RPL15 (ribosomal protein L15)
- HMGA1 (high mobility group AT-hook 1)
- PDPK1 (3-phosphoinositide dependent protein kinase 1)
- SPAG9 (sperm associated antigen 9)
- RPL28 (ribosomal protein L28)
- TPM4 (tropomyosin 4)
- RAB3GAP1 (RAB3 GTPase activating protein catalytic subunit 1)
- EEF1A1 (eukaryotic translation elongation factor 1 alpha 1)
- RPS24 (ribosomal protein S24)
- USP34 (ubiquitin specific peptidase 34)
- RPL36A (ribosomal protein L36a)
- KTN1 (kinectin 1)
- APBB2 (amyloid beta precursor protein binding family B member 2)
- NAP1L1 (nucleosome assembly protein 1 like 1)
- EIF1 (eukaryotic translation initiation factor 1)
- BNIP3 (BCL2 interacting protein 3)

Gene list: Palmatine (chloride)_LOX-IMVI
Palmatine (chloride) perturbation in LOX-IMVI cell line (Tahoe Therapeutics)
